Organism: Homo sapiens
Source: Enrichr library Old CMAP
Set type: genes differentially expressed after treatment with a drug or compound
Resource: http://www.broadinstitute.org/cmap/

Up-regulated or higher (100):
SP100, SLCO2A1, DCN, LOC100288496, P2RY4, TGFA, TRIM36, TRMT44, DST, DHX34, SIRT4, LGALS2, DNM3, TM4SF1, CACNB4, FCMR, GLYR1, ZNF343, NAA80, APAF1, RAB30, CDHR2, HYAL1, AFF1, FER1L4,
PPFIBP2, BTRC, LLPH, SAA4, NOD1, RELB, PCNX1, KRT9, CAV2, SCN11A, ZNF3, IRF8, FST, EFNB3, PTGDS, MSN, ZNF589, SIRT5, LOC222070, BAG4, EVI2B, PDE4A, MYL4, HLCS, SLC7A11,
PARVA, CCKAR, ADAM17, DBP, MDFI, NUDT18, GK, SHOX2, PSD3, RBFOX1, PIK3IP1, EDRF1, MAPK14, DUOX1, HHAT, OAZ3, AP4E1, MAP3K8, LMNA, FGF16, LTB4R, EXOSC1, MZB1, GMPR, COL4A2,
PRDM16, CA4, GALNT8, PRELID3A, POFUT1, GNAT2, FASTKD2, BCKDHB, HPS1, GALNT12, FRMD4A, GLUD2, GSTT4, RIMS2, LOC100291860, PRODH, ALDH1L1, GNA15, FN1, TTC39A, ALDH7A1, FGFR1, TRAF3IP3, SLN, FEZ2

Down-regulated or lower (100):
ADM ANKRD2 ANKRD40 AQP7 ARPIN ATP6V0A4 C11orf16 C1orf54 C8ORF60 CCDC198 CCDC88C CD3D CD82 CENPO CFAP45 CFAP69 CIDEB CLIP4 CLSTN2 CORO7 COX6A2 CUL9 DDX54 DHX57 DPY19L1P1
DSCAM DSPP FARP2 FICD FRS2 GPC3 HAMP HERC3 IL1RAPL2 INPP1 IQSEC2 IRAK4 KANSL1L KIF13B LARP6 LAX1 LDHB LIME1 LMO2 LOC171220 LYZ LZTR1 LZTS3 MACF1 MAP1S
MCC MED9 MITF MSI1 NIPAL2 NXPH4 OTUB2 PAIP2B PALM PCDHA5 PELI1 PGPEP1 PGR PIK3R5 PIM1 PITPNM1 POM121 PTDSS2 RAB3A RASAL1 RCAN3 RNF39 RSPH14 RUNDC3B SAYSD1
SCG2 SECTM1 SEMA4A SIM2 SLC12A8 SLC20A2 SLC67A1-AS SMPD2 SSBP3 SYBU TBC1D17 TFDP3 TNFRSF11A TPT1P8 TRAIP TRPV1 TSPYL2 USP27X VASH2 WDR62 ZBTB22 ZBTB38 ZNF34 ZNF37BP ZNF446

Set: chlormezanone-3235
